# NG25_MIA PaCa-2

Organism: Homo sapiens
Source: Harmonizome dataset Tahoe Therapeutics Tahoe 100M Perturbation Atlas
Set type: drug perturbation
Association: gene-drug perturbation associations by differential expression of gene following drug perturbation
Measurement: gene expression by RNA-seq

NG25 perturbation in MIA PaCa-2 cell line (Tahoe Therapeutics)

Increased expression (100):
MT2A VIM PTMA RPS18 SCD PCBP2 ERRFI1 HSP90B1 BIRC3 TPM3 NPM1 SERPINE1 KLF6 ANGPTL4 TMSB10 TXNIP MCL1 HMGA1 PPP1R15A POTEF SOX9 UBC EZR EEF2 RPS12
NFKBIA RPL3 S100A6 CALR HNRNPA2B1 MT1X EREG RPS2 RPL23 YBX1 APLP2 RPL12 BCAR3 IFITM1 EIF4A1 MYH9 JUN LOC112694756 EIF5 SPAG9 DDIT4 RPS4X KRT18 TXNRD1 STAT1
SQSTM1 PGK1 RPS13 EIF1 MT1E PHLDA1 EMP1 PLEC DNAJC5 HNRNPA1 ITGB1 RPS6KA3 UBA1 TNFRSF6B FOS AKAP12 RERE SP100 EGR1 ADM ERC2 DIAPH1 NAP1L1 TPI1 B2M
ZEB1 OSBPL8 ASPH YWHAH CTNNA1 DDX5 SEPTIN7 GPRC5A ENO1 SPTAN1 RPS27 EIF2AK2 IFITM3 SON EIF4G2 ZSWIM6 CAPRIN2 MATR3 KMT2E RSRC2 LDHA LOC102724023 ARIH1 PDE4D PRDX1

Decreased expression (100):
HSP90AA1, TP63, CD44, NFAT5, SEMA3A, CADM2, GAPDH, RASSF8, PSD3, GBE1, SEMA3C, DST, DLG1, IMMP2L, EHBP1, EPHA4, EFNA5, TNS3, SLC38A2, DPYD, SRGAP1, IL1RAPL1, TSC22D1, COL5A2, MYOF,
HSPA5, RUNX1, TANC2, CSMD3, FNIP1, ZDHHC14, EGFR, EXOC4, PIAS2, WSB1, HSP90AB1, DENND1A, GNPDA1, MBNL2, DOCK11, ZNF217, TMEM123, GCNT2, SLC5A3, SLC39A10, ADGRG6, NR2F1, CAVIN1, DENND5B, FAF1,
ATRX, MBD5, PRELID2, SMURF2, FBXO11, CFAP299, TRIO, CLIP2, KDM4C, LPP, UBE2E3, EPB41, HSPH1, HSPD1, LYST, PDIA3, CYB5B, TFPI, DDX60L, HERC4, PDE10A, ZNF292, RASAL2, TAS2R14, PTPRF,
ANKIB1, ZMYND8, AHNAK, ANXA1, APOLD1, PLOD1, LRRC49, SLC4A7, CENPF, NPAS2, HLA-B, ASH1L, TTC3, TTC28, PDGFC, BICD1, MAP4, HDLBP, VCL, CUX1, ERC1, CMIP, TAF15, BRINP3, ALDH7A1
